Set: Guanfacine
Species: Homo sapiens
Database: Enrichr library LINCS L1000 Chem Pert Consensus Sigs
Set type: genes differentially expressed after treatment with a drug or compound
Resource: https://maayanlab.cloud/sigcom-lincs/#/Download

Up-regulated or higher (248):
ACAA2, ACOT7, ACOX2, ADAM19, ADH5, ALCAM, ALDH1A2, ALDH1A3, ALDH3B1, ALOX5, ANPEP, ANXA3, AP2B1, APEX1, ARAP3, ASAP1, ATP5F1C, AVPI1, BACH2, BASP1, BAZ1A, BNC2, BPIFA1, CAMK1, CANT1,
CAVIN3, CBFB, CBR3, CCKBR, CCL17, CCNE2, CCNF, CD151, CDC20, CDH16, CDKN3, CEACAM5, CEBPA, CFD, CGGBP1, CHD7, CHRNA9, CIAPIN1, CISH, CKS2, COL5A2, COL6A1, COL6A3, COTL1, CST1,
CTDSPL, CTNNAL1, CYB561, CYP4B1, DBN1, DCBLD2, DDX10, DDX39A, DDX3Y, DDX42, DEGS1, DHRS2, DIP2C, DKK1, DNAJA1, DNMT1, DPEP1, DYNLL1, EAPP, ECHDC1, EGR1, EIF1AY, EIF5, EPHB2, ESD,
EXOC5, FHL2, FHOD3, FN1, FOXA1, FPR3, FST, FUT8, FZD2, GALNT11, GDF15, GDF3, GINS2, GLB1L2, GLIPR1, GNAS, GNG5, GPD1L, GPI, GPRC5A, GSPT2, GTSE1, HAS2, HGSNAT, HMG20B,
HNRNPAB, HNRNPD, HOXC6, HSD11B2, HSD17B11, HSPH1, ID3, IFI27, IFITM3, IGFBP6, IPO13, ISG15, ITPR1, JMJD6, JPT1, KANK2, KDM5D, KIF14, KIF20A, KLHL21, KPNA2, LAMB1, LBH, LBR, LEPROT,
LGALS3BP, LIF, LPP, LRP3, LXN, MAGEA3, MAGEA6, MAPKAPK3, ME2, MID1, MMD, MRPL57, MSMB, MTF2, MUC4, NCAPH, NDE1, NECAB3, NEK2, NOL3, NPHS2, NPTN, NPTX1, NR2F2, NR2F6,
NUAK1, NUP85, NVL, OAS1, PACSIN2, PARM1, PARP2, PDGFC, PEG10, PF4, PIMREG, PIN1, PKIA, PLAT, PLEKHJ1, PLK1, PLXNA1, PNMA1, PODXL, POLE2, PPIP5K2, PPP2R5E, PPP4R3A, PRKAR1A, PRKCA,
PRPS2, PRSS23, PSIP1, PSMF1, PTPRO, RARRES1, RASAL1, RCBTB2, RGS4, RHOBTB3, RPL36AL, RPS4Y1, RPS6KA1, RRP7A, SATB2, SCAND1, SCNN1A, SEPHS1, SERPINB9, SFRP1, SGCE, SIRT3, SLC22A8, SLC25A46, SLC38A6,
SMAD1, SMAD2, SMARCA1, SMC4, SMS, SMTN, SNRPD3, SNTB2, SNX7, SOBP, SPAG5, SPDL1, SPOCK1, SRSF3, SRSF7, SUV39H1, TBC1D16, TBL1X, TCN1, TFPI2, TGFBI, TIMM9, TMX4, TNFSF10, TOX,
TP53I3, TPM1, TRA2B, TREM1, TRIB2, TRIOBP, TSPAN1, UBE2E3, UBE2S, UBQLN2, UBR7, UFM1, UMOD, USP13, USP9Y, VPS28, XPNPEP1, YME1L1, ZBTB1, ZC2HC1A, ZMAT4, ZNF331, ZNF586

Down-regulated or lower (245):
TCIM, UBR2, VNN1, NBPF10, STUB1, CA3, DNAJA3, PYCARD, COXFA4L2, CYP1A2, ELN, FAM107A, AKR1C1, COBLL1, KLHL41, MTERF3, CES1, MGP, OSR2, CTNNA2, TAP1, CD2AP, KLF2, DST, TRIB1,
PDE4DIP, CHI3L2, EML2, ZFP36, TF, TRPS1, CHEK1, TSC22D3, SPRY1, PSAT1, HTATIP2, G6PD, ETNPPL, SLC7A11, PSMB8, CSRP3, ME1, ST18, HPGD, CXCL2, KAZN, TMEM14A, HIVEP1, IL6R, ZIC1,
PLCB3, MYBPC2, WDR7, CHI3L1, SLC7A5, TNNI1, CRP, HERPUD1, DUSP5, SIK1, SLC38A2, MANSC1, MYO6, CST3, C1QA, PIK3R1, GRB14, AKR1C3, MTUS1, AQP1, PLAC8, HOPX, HLA-B, KCNN3, ATP1A2,
APOC1, ADAMDEC1, DAPK1, C9, TAPBP, CDC42, TIPARP, MAP7, TNNT1, MT1M, PERP, FUT9, ARPP19, ACYP2, HP, MAP4, BEX1, CD36, CKM, EMX2, MTA1, KRT16, BGN, LAMP5, S100A9,
AKR1C2, GPM6A, MBL2, MAOB, EFHD1, AGR2, ITM2C, NRCAM, TRAPPC6A, SORBS1, SCD5, PIM1, DSP, RAB40B, NTRK2, GFAP, SCRG1, HAMP, TMPRSS3, TTN, WASF1, HPGDS, GRAMD2B, AGT, ARHGAP29,
MAFB, SERPINA3, CAT, ANOS1, ALDH1A1, LTBP3, SERPINB5, SERPING1, ZDHHC11, PNRC1, KRT24, S100A14, ADAM28, SLC1A4, MAN2A1, CEP57, ACTA1, ATF3, LPIN1, GRIA2, APOC2, ASPN, LGR5, TNNC2, ST3GAL1,
TSPAN13, EEF1A2, CFHR4, RGS1, MYL2, ABLIM1, TIAM1, ACKR1, SDS, TPD52L1, NNMT, PCK1, DEPP1, DES, OPTN, TNNI2, PLEKHM1, CD52, MYBPC1, SULT2A1, IL32, MYL1, ESRP1, CNPY3, MS4A4A,
TPM3, S100A8, AKR1B10, PEG3, PXDC1, PDLIM3, DNM3, HDAC9, CA2, DDIT4, PLA2G2A, CDC42BPB, TKTL1, AHR, MFAP5, VSIG4, TRIM44, BHLHE41, LRRC1, FHL1, EDEM3, AREG, DDX21, KLF4, IL13RA2,
ITM2A, ADH1B, LUM, GCLC, BCL2A1, CP, PPL, CD163, PTP4A3, TDO2, CTH, SERPINB1, FAM169A, KLK5, APLNR, FTH1, SPINK2, BAALC, MYH2, SCGB2A2, CYB5R1, SOD2, TRIM16, ASNS, HSPB8,
CPA3, SPARCL1, APOLD1, VPS72, C1QB, CASP10, ELOVL5, FGFR3, SOX9, CLU, TSPAN7, MMP7, DCN, MYOT, TNNC1, FAM117A, TES, SLN, TOM1L1, CLEC3B
